Gene set: BRD-K04546108_JAK3 Inhibitor VI_HCC515_6.0_h_10.0_um
Species: Homo sapiens
Database: Harmonizome dataset LINCS L1000 CMAP Signatures of Differentially Expressed Genes for Small Molecules
Set type: small molecule perturbation
Association: gene-small molecule associations by differential expression of gene following small molecule perturbation
Measurement: gene expression by L1000 assay

Increased expression (105):
- 1060P11.3
- A2M (alpha-2-macroglobulin)
- AKR1B10 (aldo-keto reductase family 1 member B10)
- APLP2 (amyloid beta precursor like protein 2)
- ARPP19 (cAMP regulated phosphoprotein 19)
- ATF3 (activating transcription factor 3)
- ATP2B1 (ATPase plasma membrane Ca2+ transporting 1)
- BAMBI (BMP and activin membrane bound inhibitor)
- BIRC3 (baculoviral IAP repeat containing 3)
- BRD2 (bromodomain containing 2)
- BTG3 (BTG anti-proliferation factor 3)
- CASP7 (caspase 7)
- CCL20 (C-C motif chemokine ligand 20)
- CD24 (CD24 molecule)
- CD44 (CD44 molecule (IN blood group))
- CD59 (CD59 molecule (CD59 blood group))
- CDC42 (cell division cycle 42)
- CKM (creatine kinase, M-type)
- CRIP1 (cysteine rich protein 1)
- CSGALNACT2 (chondroitin sulfate N-acetylgalactosaminyltransferase 2)
- CSTA (cystatin A)
- CXCL10 (C-X-C motif chemokine ligand 10)
- CXCL8 (C-X-C motif chemokine ligand 8)
- EFNB2 (ephrin B2)
- EGR1 (early growth response 1)
- EIF5A (eukaryotic translation initiation factor 5A)
- ELOVL4 (ELOVL fatty acid elongase 4)
- EMP1 (epithelial membrane protein 1)
- ENO1 (enolase 1)
- ENPP2 (ectonucleotide pyrophosphatase/phosphodiesterase 2)
- FHL1 (four and a half LIM domains 1)
- FN1 (fibronectin 1)
- FOSB (FosB proto-oncogene, AP-1 transcription factor subunit)
- G0S2 (G0/G1 switch 2)
- GBP1 (guanylate binding protein 1)
- GCH1 (GTP cyclohydrolase 1)
- GSN (gelsolin)
- H2BC21 (H2B clustered histone 21)
- HIPK1 (homeodomain interacting protein kinase 1)
- HLA-G (major histocompatibility complex, class I, G)
- HMGCS1 (3-hydroxy-3-methylglutaryl-CoA synthase 1)
- HSPA5 (heat shock protein family A (Hsp70) member 5)
- HSPB8 (heat shock protein family B (small) member 8)
- ICAM1 (intercellular adhesion molecule 1)
- IFI27 (interferon alpha inducible protein 27)
- JAG1 (jagged canonical Notch ligand 1)
- JPT1 (Jupiter microtubule associated homolog 1)
- JUN (Jun proto-oncogene, AP-1 transcription factor subunit)
- KLF6 (KLF transcription factor 6)
- KRT14 (keratin 14)
- KRT19 (keratin 19)
- KRT5 (keratin 5)
- KRT6B (keratin 6B)
- LDLR (low density lipoprotein receptor)
- LGALS1 (galectin 1)
- LGALS3 (galectin 3)
- LGALS3BP (galectin 3 binding protein)
- LPL (lipoprotein lipase)
- MAOB (monoamine oxidase B)
- MMP9 (matrix metallopeptidase 9)
- MXI1 (MAX interactor 1, dimerization protein)
- MYL11 (myosin light chain 11)
- NEFL (neurofilament light chain)
- NFKBIA (NFKB inhibitor alpha)
- NIBAN1 (niban apoptosis regulator 1)
- NR4A3 (nuclear receptor subfamily 4 group A member 3)
- NRIP1 (nuclear receptor interacting protein 1)
- OPTN (optineurin)
- PAM (peptidylglycine alpha-amidating monooxygenase)
- PCSK5 (proprotein convertase subtilisin/kexin type 5)
- PDGFA (platelet derived growth factor subunit A)
- PEG3 (paternally expressed 3)
- PELI1 (pellino E3 ubiquitin protein ligase 1)
- PHLDA1 (pleckstrin homology like domain family A member 1)
- PLAGL1 (PLAG1 like zinc finger 1)
- PLD3 (phospholipase D family member 3)
- PLPP3 (phospholipid phosphatase 3)
- RAB11FIP1 (RAB11 family interacting protein 1)
- RGCC (regulator of cell cycle)
- S100A10 (S100 calcium binding protein A10)
- SCG2 (secretogranin II)
- SDC4 (syndecan 4)
- SELENOP (selenoprotein P)
- SELENOW (selenoprotein W)
- SERPINB2 (serpin family B member 2)
- SERPINI1 (serpin family I member 1)
- SFN (stratifin)
- SH3BGR (SH3 domain binding glutamate rich protein)
- SKP1 (S-phase kinase associated protein 1)
- SNAP25 (synaptosome associated protein 25)
- SOD2 (superoxide dismutase 2)
- SOX9 (SRY-box transcription factor 9)
- SQLE (squalene epoxidase)
- STC2 (stanniocalcin 2)
- TAGLN2 (transgelin 2)
- TICAM1 (TIR domain containing adaptor molecule 1)
- TNFAIP3 (TNF alpha induced protein 3)
- TNFAIP6 (TNF alpha induced protein 6)
- TNIP1 (TNFAIP3 interacting protein 1)
- TNNC2 (troponin C2, fast skeletal type)
- TSC22D3 (TSC22 domain family member 3)
- TSPAN7 (tetraspanin 7)
- TUBB2A (tubulin beta 2A class IIa)
- ZFP36 (ZFP36 zinc finger CCCH-type)
- ZNF589 (zinc finger protein 589)

Decreased expression (78):
ABCA1, ALOX5, AMIGO2, APPBP2, ASPM, AURKA, BASP1, BLNK, BRCA1, CARMIL1, CCNA2, CCNF, CDC20, CDCA8, CENPA, CENPF, COG2, COMT, CXCL12, DEPTOR, DST, ETV5, FOXM1, FXYD5, GALNT7,
GOLGA8A, HSPA2, IFI16, IGHM, ITGB3, JADE1, JADE2, KIAA0485, KIF14, KIF18B, KIF2C, LAMA4, LAMB1, LEFTY1, LIMCH1, LMO2, MKI67, MT1X, MTA1, NID2, NUSAP1, PDS5B, PLEKHA5, PLK1, PLPPR1,
POLG2, PROM1, PXDN, RARRES1, RHOBTB3, RND3, S100A8, SCNN1A, SCYL3, SFRP1, SH3BP4, SLC25A13, SLC2A10, SLCO4A1, SMC4, TCN1, TFAP2A, TIMM9, TOX3, TRIB2, UBE3C, UCP2, VAV3, ZC3H13, ZKSCAN1,
ZMYM2, ZNF451, ZNF638
